Gene list: 9hr chlorpromazine
Species: Rattus norvegicus
Database: Enrichr library TG GATES 2020
Set type: genes differentially expressed in rat or human cells and tissues after a compound
Resource: https://toxico.nibiohn.go.jp/english/

Genes (646):
Rcan1, Hao2, Pex14, Kif16b, Ccnd2, Cul2, Chic2, Dcaf13, Idh3a, Hnf1a, Rufy3, Mboat1, Fbrsl1, Abhd3, Slc35e3, Arhgap26, Ndufaf4, Aig1, Clcn6, Hdhd2, Pmepa1, Mbnl2, Bmf, P2ry2, Zc3h13,
Brd10, Immp1l, Slc41a3, Fam89a, Procr, Grem2, Cdip1, Id1, Timm8a1, Tcf7l2, Adgrf5, Elapor1, Lmcd1, Kcnj8, Erlin2, Cyp4a1, IRGM1, Mtmr7, Dusp6, Anks4b, Mest, Asph, Pusl1, Cyp26a1, Epb41,
Otud6b, Brwd1, Trim24, Lurap1l, Khdrbs3, Rbm48, Klhl7, Ablim1, Pafah1b1, Thbd, Irf6, Prxl2c, Plxna2, Rtp3, Yeats4, Plk2, Palmd, Ogfrl1, Wasf1, Ubfd1, Zfp568, Gne, Rnf8, Slc22a25, Slc25a17,
Ccdc117, Rab40b, Cryl1, Lasp1, Utp20, Nat8f4, St3gal6, Lims2, Gclc, Lin7a, Tmem64, Zfp703, Afg3l2, Slc16a10, C13h1orf115, LOC102546432, Lrat, Wasl, Bcl2l1, Ppargc1b, Rnmt, Fmo5, LOC100911627, Larp1b, Onecut2,
Aldh1a7, Tomt, Slco2a1, Pou6f1, Sppl3, Eif4ebp3, Rhobtb3, Txnip, Hdac2, Fgl2, Asf1a, Sos1, Shpk, Zkscan1, Tmem161b, Tmem150a, Stac3, U2af1, Slc16a12, Abhd5, Abhd15, Rrp12, LOC100912041, Zfp385a, Desi2,
Srebf2, Mtch2, Cacybp, Palm2akap2, Nif3l1, Xiap, Mfsd2a, Chek1, Zdhhc23, Fdft1, Cstf3, Tmcc2, Tubb4b, Kif13a, Nnmt, Gde1, Golm1, Tubb5, Mvk, Acmsd, Tp53i13, Foxo1, Ell2, Id4, Cnn3,
Colq, Ankrd44, Sltm, Klc4, Rgs3, Abca1, Pex16, Pxmp4, Plxnb2, Hnrnpdl, Ube2g2, Cpt1a, Bco1, Nr0b2, Rngtt, Polr3h, Them4, Suds3, Fbxo9, Trmt6, Mgp, Znrf2, Timm17a, Cmtm6, Gpr108,
Cdk2ap2, Mcrip2, TCPM1, Itgb5, Tuba4a, Fam149a, Clec4a2, Pdhb, Slc34a2, Ndst1, Klf10, Krt19, Ap3s1, C7h19orf25, Pcf11, Chmp1b, Lig3, Slc16a6, Ccnyl1, Nsdhl, Fdps, Golph3l, Erlin1, Lgals8, Slc22a30,
Fmo2, Tsc22d1, Pxylp1, Kank2, Atpaf1, Igip, Dnajc7, Fgfr2, Hnrnpm, Med31, Nat8f5, Rnf141, Pcmt1, C1h6orf120, Lamtor3, Homer1, Fam222a, Gpr68, Abtb3, Fkbp4, Afp, Slc39a10, Mlxipl, Shank2, Higd1a,
Ddx17, Gys2, Ecpas, Rgs2, Pdp2, Cpt2, Dapk1, Fabp12, Ubac1, Nqo2, Thrsp, Inmt, Acot4, Erg28, Ppargc1a, C20h6orf136, Ptdss2, Fam180a, Lrrc59, Prss32, Cyfip2, Ankrd46, Ogt, Tnfaip8l1, Mvd,
Hyls1, Fndc3a, Rnaseh2a, Smim20, Hyou1, Per2, Cux2, Angptl2, Zmym2, Wsb1, Pcsk9, Aspg, Gna14, Stim2, Xpo1, Ccnd1, Clec14a, Ugp2, Ttc1, LOC100909928, Mlycd, Pawr, Nfil3, Carhsp1, Rsrp1,
Utp14a, Timeless, Aco2, Tslig2, Nbn, Mapkapk2, Gpnmb, Tra2a, Gucd1, Itga6, Slc25a15, Trim47, C4h2orf68, Gck, Depdc7, Timm9, Hdhd3, Abhd10, Cyp4a3, Vipas39, Rnf170, Sds, Tbc1d15, Tnfaip1, Parl,
Senp7, Nim1k, Por, Timm21, Acot2, Miga2, Net1, Pak1ip1, Flad1, RGD1559600, Slc49a4, Bfar, Polg2, Tmem11, Alad, Slc41a2, Slc25a33, Chd7, Soat1, Trmt10b, Lgals1, Lix1l, Bdh1, C11h21orf91, Eif3a,
Pdzrn3, Retreg1, Polr2m, Lrrc8c, Tcp11l2, Arl11, Slc25a25, Acer2, Rbmxl1, Adra1b, Tor3a, Lap3, Tead1, Clic4, Nudt4, Trak1, Trim36, Spidr, Coa7, Zfp260, Dcn, Socs2, Cyp7a1, Klf12, Lenep,
Pim3, Gabarapl1, Nans, Ikbip, Plpbp, Veph1, Rrs1, Gmppb, Gmcl1, Lss, Utp15, Plin2, Pex3, Inhba, Dipk1c, Nostrin, Got1, Chordc1, Itga1, Plpp3, Ppif, Gtpbp3, Krt79, Zfp639, Pptc7,
Tmcc3, Hsph1, Eci1, Xbp1, Snapc1, Marcks, Igfbp1, Insig2, Hccs, Serpinb9, Prelid3b, Sik2, LOC134484068, Cyp51, Hmgcs1, Mrs2, Zfas1, Tat, Aqp8, Rbpms, Plin5, Nupr1, Rnf125, Ccne2, Dst,
Zfp933, Mrps31, Acly, Ube2h, Mtpn, Hmgcr, LOC501038, Ahctf1, Dtnb, Elovl6, Itsn1, Ccl9, Arhgef26, Adamts7, Fbxo8, Nln, Cnppd1, Ablim3, Sclt1, Nrbp2, Nceh1, Prodh1, Man1a2, Tom1l2, Zc3h11a,
Slc13a4, Thoc5, Crip2, Pola1, Rell1, Uqcc4, Pdlim1, Rcan2, Slc38a2, Mdh1, Aass, Fads1, Slc6a6, Ciapin1, Phb2, Myo1b, Pstk, Gpt, Sirpa, Ugdh, Spon2, Phtf1, Fem1c, Bhlhe40, Rad17,
Tent5a, Cldn3, Abhd13, Adh4, Cav2, Tomm20, Blm, Foxred1, Chuk, Chka, Fabp4, Dhrs3, Msmo1, Tmpo, Itpr1, Elavl1, Map3k12, Vamp4, Mid1ip1, Dclre1a, Atxn7l1, Kdm5c, Scrn3, Zhx2, Wdr26,
C1h19orf48, Fn3krp, Cebpz, Sbk1, Mllt3, Jam2, Irak3, Psmd9, Nap1l1, Trub1, Poglut3, Cyp2j10, Ppm1k, Etfrf1, Entpd5, Esrra, Fads2, Hopx, H6pd, Hes6, Reps2, Ppcs, Rilpl2, Atp1b1, Cdk14,
Polr1f, Slc17a2, ZFP750, Cobl, Lamc1, Stt3a, Sorl1, Ginm1, Mink1, Gipc3, Pnpla3, Cirbp, Cd200r1l, Actn1, Lsm10, Tubb2a, Nox4, Iftap, Gprc5c, Irx1, Chac2, Spsb1, Gclm, Arrdc3, Slc25a32,
Noct, Pofut2, Rapgef4, Spink1, Helz2, Pfkfb3, Slc22a23, Nfe2, Gsap, Cgnl1, Fmo3, Supt20h, Nadk2, Faxdc2, Scly, Nprl2, Pabpc1l2a, Pex11a, Lrrfip1, Ube2b, Mrpl47, Eif1-ps3, Atp8a1, Timm10, Lgals2,
Crcp, Chpt1, Tmed5, Glt8d1, Pla2g12a, Ppfibp2, Nat8, Fbxo15, Pdk4, Nav2, Ivns1abp, Asl, Lyst, Mbnl3, B4galnt1, Zftraf1, Utp18, Usf3, Mt2, Ppid, Bnip3, Sqle, Zfp367, Ppp1r3b, Tfcp2,
Dpys, Insig1, Bbs2, Smim26, Angptl4, Pmm1, Tmed3, Fbxl17l1, Lgals9, Kif21a, Fitm2, Scaf8, Arhgap42, Gadd45b, Gstt3, Zfp672, Snap23, Twnk, Slc22a5, Rab30, Lpar6, Sox4, Fbxw2, Mmp15, P4ha1,
Eny2, LOC102553917, Tbc1d14, Nherf1, Gmps, Rb1, Msi2, Fahd1, Akr7a3, Lama3, Sesn2, Mknk1, Chmp4c, Ctnnal1, Tc2n, Hey1, Parp14, Crat, Klf11, Lpl, Tax1bp3, Adipor2, Aldoa, C2cd2, Fnip1,
Glyat, Coa5, LOC102547113, Nfrkb, Ptger3, Phtf2, Zfp444, Slc1a4, Jpt2, Pcsk6, Tardbp, Dhcr7, Ccar1, Fam216a, Chchd7, Gpd1l, Tbrg4, Sumo3, Ppp2r2d, Pals2, Edem1
